Gene set: SERPINA1
Species: Homo sapiens
Database: Harmonizome dataset LINCS L1000 CMAP CRISPR Knockout Consensus Signatures
Description: serpin peptidase inhibitor, clade A (alpha-1 antiproteinase, antitrypsin), member 1. The protein encoded by this gene is secreted and is a serine protease inhibitor whose targets include elastase, plasmin, thrombin, trypsin, chymotrypsin, and plasminogen activator. Defects in this gene can cause emphysema or liver disease. Several transcript variants encoding the same protein have been found for this gene. [provided by RefSeq, Jul 2008] (NCBI Entrez Gene Database, 5265)
Link: https://ncbi.nlm.nih.gov/gene/5265
Set type: gene perturbation
Association: gene-gene associations by differential expression of gene A following perturbation of gene B
Measurement: gene expression by L1000 assay

Increased expression (250):
CA2, LTF, S100A9, S100A7, SLC2A3, POSTN, S100A8, SYNGR3, SLC1A1, RCAN1, KRT14, MAL, SLC4A4, CDH3, IL32, PFKP, ANXA3, CRYAB, PDZK1IP1, ADM, FABP7, CXCL12, S100A12, PI3, GJA1,
ANO10, TPD52L1, KYNU, FCN1, PDE8B, TACSTD2, NHERF1, P3H2, STC2, IGFBP5, SLPI, SERPINB2, TCN1, SPINT2, MMP8, ANXA1, ATF3, GPM6B, NMD3, MNDA, KCNJ16, NAMPT, NQO1, EIF5A, DHRS2,
LY6D, MUC5AC, ITGAM, DNAJA3, ELANE, CLTB, PGAM1, PGD, AKR1B10, PRPF4, SELENOT, DEFA4, ARPP19, TMPRSS11E, IL2RG, TPK1, CEACAM8, GLOD4, CCK, DDIT3, PFKFB3, DAZAP2, PRF1, PLBD1, TARP,
CCN3, SLC4A1, PHLDA1, BIRC3, PLP1, TBC1D31, APOBEC3A, CYRIA, KRT16, POU4F1, SPRR1B, TPBG, HBD, ARHGAP32, MYO1C, TFF1, DNTT, HOXB7, P2RX4, PDE4B, LCP1, RELB, IVNS1ABP, FMO1, GLDC,
KRT19, FGF13, BATF3, FOSL2, STEAP1, CAMP, SYNE3, CANX, SNX10, PXDN, CD200, PPIF, G0S2, EGR2, H1-10, CITED2, SOX10, CD59, CXCL8, OPHN1, TFF2, FOXG1, GATM, CST7, S100P,
CYBB, UGT2B28, CALML5, KRT13, ATG3, AZGP1, S100B, SERPINB4, ZEB2, DDX21, AK4, CRISP3, SET, PMP2, ANK2, CXCL5, PTGER3, RALB, RNF128, YWHAH, ARMCX1, NDN, TPM4, MYBPC1, DLD,
CHST15, DMXL2, BBOX1, SLC7A7, CCNB1IP1, SMC2, SERPINA1, JAK2, WAC, SLC2A5, NRN1, CLDN7, GNA13, GYPC, IKBKE, TMEM45A, MGAM, SELL, HSP90AA1, COL6A1, TFRC, SCD5, MRPS16, NLRP2, KMO,
IFRD2, NIBAN1, PTPRN2, ADAMTS5, SFRP1, HBB, ID3, GABRP, KRT1, KRT15, KLF6, KRT6B, PIK3CB, GALNT12, UCHL1, ZNF365, AUH, SPRR1A, ANXA2P2, AK5, APOBEC3B, CYP26A1, COL1A2, SLN, PEG3,
CTSG, EEF1A2, ACP1, KRT5, C5AR1, TAF7, GAS7, COLGALT2, RHCG, PRMT5, DNMT3A, IL2RB, BMP7, B4GALT6, TCEAL2, DEPTOR, CHEK1, IL1RN, MS4A3, ABCG2, CORO1C, CDA, PTPRG, PRAME, OLFML2A,
SERHL2, IGLL1, CRABP1, GNAQ, SPRR3, MAFB, ASAP1, GNLY, DBN1, NTRK2, CSTA, KRT6A, NPY1R, PLK2, SUCLA2, GPR65, MAMLD1, GHITM, GZMB, PTBP3, JPT1, ACADL, PGLYRP1, SPR, MICB

Decreased expression (249):
GAPDH, USP7, DACH1, AKR7A2, CEBPA, FABP1, MAP7, TOX3, SERPINF1, DEGS1, GREM1, GNAS, ZDHHC6, C4BPA, TPSAB1, EPHB2, ACSL5, SPINK1, GPNMB, TCIM, INPP5A, DYNLL1, AMIGO2, CLU, MYH11,
CXCL14, BRD2, CFB, PLA2G2A, GNA11, ST6GALNAC5, MSLN, RAPSN, DNAJC12, APOC2, MEIS1, NVL, SLIT2, EPS8, TIMP3, ADIRF, CYP2B6, ADH1B, TOB1, COMP, TRIM8, SFTPC, AXL, WASL, SFTPA2,
SIK1, ADGRF5, SERPING1, SQLE, CFH, LRP5, DPYSL3, RNF43, FTH1, RNASE1, KDM5D, FAM8A1, KMT5B, PHACTR2, SMAD7, CEACAM5, LGALS1, PTK2, C3, SLC26A2, MTUS1, UBE2S, REG3A, NINJ2, LSM5,
AKR1C1, APOC1, SCGB1A1, MBD1, MECOM, TGM2, AKR1C2, MBL2, NAT1, CPB2, TIMP1, MUC4, FGL1, CPS1, IFITM1, PLAT, PAEP, BPIFA1, TGFB1I1, SERPIND1, EFNB2, SLC30A1, EFNA1, GOLPH3L, LIMCH1,
SKP2, HSD17B6, CCL19, CES1, ZBTB38, VKORC1, ST6GAL1, AQP1, ARHGAP29, ZKSCAN1, FOXF1, C2, EIF1AY, MAB21L1, KRT20, SEPTIN10, ARHGEF40, CYP51A1, SLC44A4, SFTPB, TSEN34, KLHDC10, ELN, GPX2, LMO2,
REPIN1, EXPH5, ZBTB18, PID1, LIMS1, MRPS30, SPOCK1, CALD1, KCNS3, ITGBL1, PCSK6, DEFA6, DMBT1, FASN, ATP5ME, ACSL3, LMNA, CCL21, RGS5, TMEM14B, BAD, DEFA5, COXFA4, PPP1R14B, CLGN,
TMEM176B, ASPN, SLC39A8, PDCD4, AGR2, SIKE1, DDX3Y, SLCO1B3, RBPMS, SLIT1, SDC2, SPAG16, HMGCS1, ATMIN, CYP4B1, NAA15, IL6R, PTK7, IL13RA2, CLIC5, CFTR, CPB1, RPS4Y1, SLC7A11, HSD17B12,
BAX, CCDC47, ANOS1, THAP12, ZCCHC14, MLLT3, PRPF40A, TPPP3, SOCS2, PDGFRL, SOWAHC, AHNAK2, CYP2A6, HOXD1, TUBA1A, ZMYM4, PFDN4, JMJD1C, PCK1, ZSCAN16, GPX1, POLR1D, TES, GATA2, CARMIL1,
KCTD5, MET, DRAM1, ATP9A, MID1, EDRF1, PTGS2, KRAS, LTBP2, INSM1, GNG11, NUAK1, ELK3, SFTPD, NDUFA3, EIF3L, ENC1, NDUFB8, MXRA7, NFAT5, ZFHX3, IGF1, EFR3A, EHF, SRGN,
DDHD2, KANK1, CAVIN1, TCF12, LAMP5, TFAP2A, MYO1D, PIK3C2A, FSTL1, CD163, MRPL12, ATP5F1E, AGTR1, PTPRD, PMP22, AGPAT5, ADAMDEC1, CNIH4, TRMT112, CAMKK2, SLC35D1, CAT, FMO5, TRAF5
